Gene list: BRD-K41918892_A 769662_HCC515_24_h_3.33_um
Species: Homo sapiens
Database: Harmonizome dataset LINCS L1000 CMAP Signatures of Differentially Expressed Genes for Small Molecules
Set type: small molecule perturbation
Association: gene-small molecule associations by differential expression of gene following small molecule perturbation
Measurement: gene expression by L1000 assay

Increased expression (43):
- INHBA (inhibin subunit beta A)
- EFEMP1 (EGF-like fibulin extracellular matrix protein 1)
- BASP1 (brain abundant membrane attached signal protein 1)
- ZNF589 (zinc finger protein 589)
- GAS1 (growth arrest specific 1)
- SLC1A1 (solute carrier family 1 member 1)
- CDH11 (cadherin 11)
- LPAR1 (lysophosphatidic acid receptor 1)
- 1060P11.3
- SLC27A2 (solute carrier family 27 member 2)
- SLC12A2 (solute carrier family 12 member 2)
- DDX3Y (DEAD-box helicase 3 Y-linked)
- MAP3K5 (mitogen-activated protein kinase kinase kinase 5)
- TPD52L1 (TPD52 like 1)
- MAP7 (microtubule associated protein 7)
- JUN (Jun proto-oncogene, AP-1 transcription factor subunit)
- FHL1 (four and a half LIM domains 1)
- SERPINE2 (serpin family E member 2)
- PIEZO1 (piezo type mechanosensitive ion channel component 1 (Er blood group))
- LTF (lactotransferrin)
- CEACAM1 (CEA cell adhesion molecule 1)
- TFF1 (trefoil factor 1)
- WNT5A (Wnt family member 5A)
- EEF1A2 (eukaryotic translation elongation factor 1 alpha 2)
- SYNE3 (spectrin repeat containing nuclear envelope family member 3)
- MPO (myeloperoxidase)
- AGTR1 (angiotensin II receptor type 1)
- PIP (prolactin induced protein)
- COBL (cordon-bleu WH2 repeat protein)
- PXDN (peroxidasin)
- CASP7 (caspase 7)
- MAGEA3 (MAGE family member A3)
- VCAM1 (vascular cell adhesion molecule 1)
- GALNT7 (polypeptide N-acetylgalactosaminyltransferase 7)
- CXCL12 (C-X-C motif chemokine ligand 12)
- FST (follistatin)
- ZDHHC11 (zDHHC palmitoyltransferase 11)
- HSPD1 (heat shock protein family D (Hsp60) member 1)
- FAR2 (fatty acyl-CoA reductase 2)
- CEACAM5 (CEA cell adhesion molecule 5)
- PSD3 (pleckstrin and Sec7 domain containing 3)
- NR3C1 (nuclear receptor subfamily 3 group C member 1)
- MAGEA6 (MAGE family member A6)

Decreased expression (34):
- ITGA6 (integrin subunit alpha 6)
- SCGB2A1 (secretoglobin family 2A member 1)
- CA2 (carbonic anhydrase 2)
- IGFBP1 (insulin like growth factor binding protein 1)
- LSM5 (LSM5 homolog, U6 small nuclear RNA and mRNA degradation associated)
- PNMA8A (PNMA family member 8A)
- FGG (fibrinogen gamma chain)
- CLEC2B (C-type lectin domain family 2 member B)
- KRT5 (keratin 5)
- CTSH (cathepsin H)
- NSG1 (neuronal vesicle trafficking associated 1)
- NFE2L2 (NFE2 like bZIP transcription factor 2)
- PDZK1IP1 (PDZK1 interacting protein 1)
- S100A2 (S100 calcium binding protein A2)
- AK4 (adenylate kinase 4)
- UCHL1 (ubiquitin C-terminal hydrolase L1)
- UBE2E3 (ubiquitin conjugating enzyme E2 E3)
- LCN2 (lipocalin 2)
- PODXL (podocalyxin like)
- SERPINA1 (serpin family A member 1)
- MT1X (metallothionein 1X)
- PFN2 (profilin 2)
- CXCL10 (C-X-C motif chemokine ligand 10)
- TNFSF10 (TNF superfamily member 10)
- CBR1 (carbonyl reductase 1)
- KRT1 (keratin 1)
- DICER1 (dicer 1, ribonuclease III)
- MARCKS (myristoylated alanine rich protein kinase C substrate)
- CD163 (CD163 molecule)
- MMP7 (matrix metallopeptidase 7)
- VSIG4 (V-set and immunoglobulin domain containing 4)
- GPATCH8 (G-patch domain containing 8)
- SST (somatostatin)
- AKR1B10 (aldo-keto reductase family 1 member B10)
